Gene set: UTP20
Species: Homo sapiens
Database: Harmonizome dataset CM4AI KOLF21J CRISPRi Gene Perturbation Atlas
Description: UTP20, small subunit (SSU) processome component, homolog (yeast). UTP20 is a component of the U3 small nucleolar RNA (snoRNA) (SNORD3A; MIM 180710) protein complex (U3 snoRNP) and is involved in 18S rRNA processing (Wang et al., 2007 [PubMed 17498821]).[supplied by OMIM, Jun 2009] (NCBI Entrez Gene Database, 27340)
Set type: gene perturbation
Association: gene-gene perturbation associations by differential expression of gene A following perturbation of gene B
Measurement: gene expression by RNA-seq

Increased expression (290):
CARD18, OR2AG2, AADACL3, SLC16A8, FAM90A1, SULT1A3, COL8A1, C19orf67, C11orf86, SLC39A4, GFI1, GCKR, ADAMTSL5, F7, TMEM191C, GSTM5, AKR7L, NPPC, SERPINA10, PLIN1, PLIN4, SLC16A11, TSGA13, MBLAC1, OR2B6,
HYAL3, TOMM20L, APLN, CABS1, GUCY2F, DEFB121, CLCN1, FAM181B, TNFSF4, SPAG6, NR4A3, RAMP3, CNTN2, DHRS7, DHRS9, MAFA, LKAAEAR1, ASCL5, MYOZ2, GALR3, TRPC5OS, TDRD6, RLN1, MROH6, FABP12,
GMNC, SHE, S100A1, BRICD5, MUC20, TMEM200C, SLC37A2, DIO1, CORO6, OR4M2, IL11RA, DNAAF19, KY, ROPN1B, DNAAF1, MYZAP, ANO3, IFIT1B, OR51M1, REP15, DYNLRB2, ARL14EPL, CSAG3, LRRN4CL, DYNAP,
VSIR, TTLL13, SPMIP8, NOTCH2NLB, SPMIP3, LOC124904542, H2BC12L, CFAP107, FNDC11, CHCT1, VXN, PCARE, MINAR2, PLAAT2, CCDC198, PRG4, ACE2, KLHL31, OAS3, EFHB, DDX47, DNMT3L, TAS2R30, FPR2, KLHL35,
COL19A1, NTRK2, HRH4, LAPTM5, IL4I1, PTPRQ, ZBTB16, GPR87, PABPC1L2A, DDX17, GJD2, MYOC, SEMA3G, EID2, SCIMP, NHLRC4, DMBX1, C10orf67, IDO2, FCGR2A, COL20A1, LANCL3, TMEM132D, ERICH6B, GOLGA6A,
ADAM7, TDRD10, F2RL2, SPATA4, APOC4, CBX8, SNX31, TBXA2R, FAM209B, C2CD4D, KLHL41, LCN8, NOX3, CNTF, GLOD5, OR56A3, OR56A4, EFCAB3, ZDHHC11B, BTNL8, AQP7, TSLP, CXCR5, CCDC74B, TMPPE,
RASGRP3, MUC17, TAT, DEFB135, IGIP, CITED1, SERPINB8, OPTC, RSPH9, ADAM12, DKK1, WNT4, TTC22, SLC36A2, OR52N2, GPHA2, TCAP, SEL1L2, UNCX, SFRP4, ZEB1, C20orf144, SPATA9, CHRNA1, DMRTA2,
VSTM1, AMH, SCNN1B, CDH17, LHX2, LCNL1, FOSB, DDX4, IFITM10, TMX1, CACNA2D4, NAT16, PMP2, ZMYND12, PTGDS, PLA2G4E, NUTM2A, FRMPD2, FRS3, SULT2B1, DNAJC28, AMER2, CCL25, SYTL5, EBF3,
LYZL2, PRKRA, NPPA, VTCN1, FUT5, ANGPTL3, CLNK, SLX1A, LRRC32, PTCRA, SLC24A5, STARD10, CHTF18, MIS18BP1, GAS1, DHRS2, PACRG, CCDC62, SOAT1, ROMO1, ADRB2, CRYBA4, ARHGAP39, ZNF738, RBM3,
NGFR, NTN4, WDR83OS, UGT3A2, STAG2, ZNF428, TRIM69, CSPG5, TPRN, FAH, SLC30A6, RPL37A, UBE2J2, DCHS1, SH3RF2, WBP4, SAPCD2, FIMP1, SLC38A6, PLGRKT, KLHL2, LARP4, SNRPD3, AP4E1, RWDD1,
KIFC2, CYRIB, NOL12, RNASEH2C, SNX27, LINS1, CPNE8, MROH1, WDR90, BRD1, RPL14, ZNF664, FYCO1, DPH5, EPS15, SNAPC1, RPA3, PKNOX1, UQCRFS1, RGS7, PLPPR3, THAP7, ETS1, THYN1, EEF2K,
BNC2, CASP6, GSDMB, ZDHHC4, ZDHHC14, NUTF2, SETD2, SNAI1, MAPK8IP2, UQCRHL, CEACAM19, GRSF1, CPSF4, TSPO, UGGT2

Decreased expression (174):
ZNF77, DCHS2, NAALADL1, TBC1D24, NECTIN2, LOC728743, AGAP5, LLGL1, IQCC, ZBTB1, JUNB, KDSR, SAMD14, ZSCAN31, LSM2, WDR48, MYLK3, UBALD2, SQLE, SPICP3, LAMP2, VSTM4, ASB16, C4orf51, TEF,
GPR155, NRSN2, DCAF12L1, TAS1R1, PPP1R3D, ADIRF, GREM2, ARMCX6, SLC14A2, DDTL, PYGM, ADAMTS15, CCDC68, PKP3, SULT1A2, LTC4S, ARSD, PEX12, SP140, CRYGN, TLR2, NCMAP, WAS, RHOV, ADPRH,
MEIOB, MUC6, CD70, DUSP2, BCL2L10, SPDYE12, PSKH2, ELAPOR1, TRHR, GABRR1, SLC4A3, LRRC19, CDK20, CLDN18, NHLH1, IGSF10, CLDN34, DUOX1, TNN, IRF2-DT, SARS1, DUSP4, ZNF653, HHLA1, SLC12A4,
RSBN1L, CCDC102B, CITED4, PYGL, HAS3, ASAP3, DGKG, GLCCI1, XG, ZFP82, SLC13A4, EIF3C, AGBL2, ST6GALNAC6, SURF6, DBNDD2, IGF2R, MARVELD2, FBXL13, FBXW11, TRIP4, BBS12, BAIAP2L2, SMNDC1, INVS,
CNOT4, PNPLA5, CATSPER2, NEFM, CPSF7, BEND3, RRAGD, GPATCH4, QRICH2, CTSC, PRR5, LASP1, RNF182, PTEN, PAMR1, NAA30, MTMR12, KIRREL3, PIF1, ANKRD33B, RAB37, TSLIG3C, ARMCX3, PROM1, ASCC3,
WDR75, HNRNPA1L2, USP27X, TRMT61A, LSMEM2, GTF2H2, DHX33, THAP8, CCDC77, TMSB15B, POLR3G, SPTBN4, EZH1, SLC71A2, PPP1R3B, SCN11A, CHKA, NSD2, FBXO33, MIX23, TMEM135, KLHL9, ATF1, COLGALT1, DPP10,
ZBTB45, ZNF461, ZBTB32, HACE1, TLK1, CACNG8, POLR1B, DBN1, LRRN3, FBXO17, VAMP4, FEZ2, SPAG5, SLC35D4, BORCS6, RPE, SRSF10, HMG20A, XRCC2, GXYLT2, EFNB3, HSD17B4, CDK9, WFDC3
